# GPR141 knockdown 96h HCC515

Organism: Homo sapiens
Source: Enrichr library L1000 Kinase and GPCR Perturbations
Set type: genes differentially expressed after knockdown, knockout, mutation or overexpression of the named gene
Resource: https://clue.io/

Up-regulated or higher (300):
KRTAP1-1, CT62, KRT35, C2CD2L, OR2W1, CNTNAP3B, NR2E3, PTH, RAP2B, FOXB1, AMZ2, LPAR4, MBP, CDY1, OR2H1, AMELY, ESRRG, HPS4, PRKCQ, JPH3, GLP2R, IFNA8, FBXW10B, VENTXP1, SPATA31F2P,
CPN2, RNF17, DOP1A, POU1F1, GUCY2F, SLC18A1, RPL6, SPTLC3, IRF5, TACR2, GRM7, LOC57399, BEND5, ARHGEF11, BTC, GPR135, RAD52, PCDHB17P, GPR37L1, LOC100508797, ZBTB20, PHF20L1, SPAM1, ABCF1, HRH4,
IFNA4, APLP1, LOC441204, SLC4A10, MFSD11, NAT9, GAPDH, LPCAT1, CACNA1A, PRKAA2, FAM13C, MKRN2, SPAG11A, IFT38, METTL2B, FHIT, PTENP1, SMYD5, ABHD5, CCDC144A, NRDE2, TEX12, STOML1, VHL, GPR85,
ZNF695, GTPBP10, ZNF749, OCM2, ABCB9, ADAMTS20, PDHA2, POLR3C, APTX, GAS8-AS1, CACNA1H, OR3A2, MGC4859, KNL1, SPICE1, KIF24, PRSS53, ACTA2, OR7E156P, MCF2L2, POU3F4, PDE6C, PCDHGB6, IFNA5, ZPR1P1,
ZNF81, WDR45, CXCR1, CACYBP, CEBPA, KIR3DL1, ZYX, CFL1, PRX, CCAR2, EEA1, SNX1, LOC400084, GMNN, TCF7L2, TRMT1, GHRHR, ZNF234, GH2, HABP4, OR10H2, ACOX2, RHCG, SLC24A1, MAGEB3,
ROR2, GTF3A, MFF, POU2F3, ALOX15, SLC25A1, DZIP3, IFNA16, GHSR, RARS2, ZNF493, PDC, GABARAPL3, RBM19, LINC00339, GGA1, MAGEL2, DCAF17, ADGRV1, KCNH6, ZNF355P, CNTN5, KRTAP4-7, DDR1-DT, RFXAP,
CYSLTR1, HESX1, ADRA1A, PISD, NALF2, PLSCR2, KCNE1, APOOL, NABP1, ZBTB14, ZCWPW1, KAZN, BAG4, AGBL3, RPS8, FADS1, TCL6, FBXO4, MIA2, CTNS, DVL3, PTK2B, KCNB2, RO60, MICALL1,
SNTB2, PLA2G3, ANKRD34C, NUDT7, PGP, TMOD2, TSC22D1, KLF8, DOCK5, SMG7-AS1, ADAM18, KAT8, HNRNPA3P1, LUZP1, ECI1, ACTB, SLC25A30, TRMT61A, INSL5, RAD21L1, CCDC85B, SCN11A, IQCH, RPSA, BPNT1,
EPHX2, SLC25A3, NSA2, KLRA1P, USP32, CD44, POTEKP, OGA, PCDHGA11, FLT3LG, NOL12, LMF1, KCND1, GLRA3, TPT1, RAB9BP1, FGF22, HEATR6, LOC646934, PEX7, KCNK13, GP5, ZFHX2, NOX3, LTB4R,
SCN7A, H2AC6, KRTAP9-9, MROH9, RRP9, THPO, TBR1, HPX, ATP5F1A, TUBGCP5, TPT1P8, TMEM212, MCUB, ZNF460, TAS2R10, CD248, ZSCAN12, PCDHA2, IL12B, GNRHR, ST8SIA3, SYCE1L, RDH8, KLF12, FAM135A,
CPLANE1, GNL3LP1, AKAP9, SEZ6L, GCM2, BPESC1, SSX3, DAP3, TRPC5, FLJ11710, ROS1, PRDM9, IFNA10, UQCRC2, LIME1, PPEF2, DNASE2B, PPY2P, C5AR2, KATNIP, ATOX1, NLGN1, HCG4B, PGPEP1, MAGEB4,
TCEAL1, CFAP68, C1orf115, MTMR7, KISS1, MACF1, IL12RB1, ABCC10, RFPL1, CXCL6, PPIL2, PMCHL1, LRRK1, SPO11, CACNA1C, NDUFAF5, MED24, FLJ21369, MCF2, SLC19A4P, PAQR4, COMMD8, LOC100505960, ZNF780B, XYLB

Down-regulated or lower (300):
ABCG4 ACOX1 ACTR2 ADIPOR2 ALS2CL AMBN AMFR ANXA2 ARL4D ARR3 ARSF ASF1B ATG10 ATG7 ATP10B ATP11A ATP5IF1 ATP6V0B ATRN AVL9 BABAM2 BAG6 BAZ1A BCL2L14 BICD2
BSDC1 BTNL3 BTRC BUB1 CA5A CACNA1B CAPN5 CAVIN2 CBL CCDC134 CCDC177 CCKAR CCNF CDC27 CDK13 CDT1 CELSR1 CENPB CEP85 CERK CGGBP1 CHAF1B CHMP7 CHPF2 CIAPIN1
CLCN1 CLK4 CNTNAP2 CRKL CRTAM CRY2 CSF3 CSNK2B CWF19L1 DDA1 DDX23 DDX28 DES DHFR DHRS9 DIAPH1 DNAJB4 DNAJC16 DOK2 DUSP26 EED EIF2AK2 EIF4G2 ELL2 ELP4
EMC1 ENDOU EPHA1 ERG EYA3 FANCI FNTB FOXC2 FOXM1 FRMD8 FUT3 FZD8 GABRB1 GIGYF2 GLMN GLS2 GMEB1 GMEB2 GNA15 GPD2 GPR161 GPR50 GPR75 H2BC3 H4C2
H4C5 HAP1 HDAC3 HGFAC HIPK1 HMGA2 HMGCL HNF4G HOMER3 HOXB3 HOXC8 HTR1F HTR4 HTR5A ICMT IDH1 IDS IKZF4 IL13 IL2RB IL36G IMPDH1 INF2 INHBA ITCH
ITGA5 KCNN1 KHNYN KIF25 KLHL11 KLHL25 KPNA1 KRT76 LAS1L LEF1 LENEP LGALS13 LGI1 LHX6 LILRP2 LIMS1 LINC01558 LMTK2 LOC157562 LOC730227 LOC79999 LONRF3 LSM5 LYPD1 LYPLA2P1
MAP2K4 MAP7D1 MAPK14 MAPRE2 MARCHF6 MAX MCM10 MCM5 MCM6 MCM9 MEA1 MED13 MON2 MTERF3 MYL3 NAB1 NBR1 NDUFB2 NFKBIA NOL9 NR1D2 NTAN1 NUP153 NUP88 NUP98
OMD OR12D2 ORC6 OSBPL10 PAFAH1B2 PARP1 PCDH1 PCDHGA1 PDE3A PDGFRB PDK3 PDLIM4 PFDN1 PFKFB4 PGAM2 PHAF1 PHTF2 PIK3C2B PIN4 PKD2L1 PLBD1 PLEKHA4 PLEKHF2 PLEKHM1 PLN
PML PNLIPRP1 POLA2 POLDIP3 POU3F2 PPP6R1 PRF1 PRKCI PRMT2 PRPF40A PRPH2 PRR3 PSD4 PSG9 PSMA2 PSMD7 PTPRC PTPRO RABGAP1 RAD54B RCVRN RERE RGS4 RGS6 RIF1
RMND5B RND2 RPL39 RSAD2 RUNX2 S100P SAMHD1 SBNO2 SCIN SCML2 SFRP5 SH2D4A SKIC3 SKP1 SLC25A14 SLC25A40 SLC35F6 SLC67A1-AS SMARCC1 SMG7 SMPD1 SMPD3 SNCA SOX3 SPDL1
SPEN SPTLC2 SSX5 STAU2 SYNGR4 TAF2 TARDBP TBCD TBL1Y TCEA2 TCP10L3 TCTN3 TEDAR TEX11 TFB1M THAP11 TIA1 TLN1 TMC7 TMEM127 TMEM40 TMX4 TNFSF18 TNPO2 TNR
TOP1 TRIM14 TROAP TRPC7 TSSK1B TTC13 TUB TUT7 TWIST1 URGCP USP6 UST VKORC1 WDR55 WIZ WNK1 WNT6 WSB2 XRCC2 YIPF4 YIPF6 ZDHHC13 ZNF250 ZNF432 ZNF638
